Gene list: LJP005 MDAMB231 24H-NVP-BEZ235-10
Species: Homo sapiens
Database: Enrichr library LINCS L1000 Chem Pert
Set type: genes differentially expressed after treatment with a drug or compound
Resource: https://clue.io/

Up-regulated or higher (39):
- ABCA1 (ATP binding cassette subfamily A member 1)
- AKR1C1 (aldo-keto reductase family 1 member C1)
- AKR1C2 (aldo-keto reductase family 1 member C2)
- ANXA1 (annexin A1)
- ARL4C (ARF like GTPase 4C)
- ASAH1 (N-acylsphingosine amidohydrolase 1)
- BHLHE41 (basic helix-loop-helix family member e41)
- CD55 (CD55 molecule (Cromer blood group))
- CFD (complement factor D)
- CTSH (cathepsin H)
- DHRS3 (dehydrogenase/reductase 3)
- EPAS1 (endothelial PAS domain protein 1)
- ETV1 (ETS variant transcription factor 1)
- F2RL1 (F2R like trypsin receptor 1)
- GNPDA1 (glucosamine-6-phosphate deaminase 1)
- GPRC5B (G protein-coupled receptor class C group 5 member B)
- GPX3 (glutathione peroxidase 3)
- HEY1 (hes related family bHLH transcription factor with YRPW motif 1)
- IDS (iduronate 2-sulfatase)
- MET (MET proto-oncogene, receptor tyrosine kinase)
- NIPSNAP1 (nipsnap homolog 1)
- OSBPL1A (oxysterol binding protein like 1A)
- P2RX4 (purinergic receptor P2X 4)
- PGGHG (protein-glucosylgalactosylhydroxylysine glucosidase)
- PIEZO2 (piezo type mechanosensitive ion channel component 2)
- PRKCI (protein kinase C iota)
- RPL31 (ribosomal protein L31)
- SCNN1A (sodium channel epithelial 1 subunit alpha)
- SIRT3 (sirtuin 3)
- SLC2A3 (solute carrier family 2 member 3)
- SPARCL1 (SPARC like 1)
- SPRY1 (sprouty RTK signaling antagonist 1)
- SQSTM1 (sequestosome 1)
- SULT1A1 (sulfotransferase family 1A member 1)
- TFPI (tissue factor pathway inhibitor)
- TIPARP (TCDD inducible poly(ADP-ribose) polymerase)
- TM4SF1 (transmembrane 4 L six family member 1)
- TPP1 (tripeptidyl peptidase 1)
- TUBB2A (tubulin beta 2A class IIa)

Down-regulated or lower (40):
ASF1B BARD1 BNIP3 CDC20 CDC6 CENPU CTPS1 DNMT1 DTL EZH2 FANCI FEN1 GINS1 GINS2 H2AX HAT1 HMGB2 LIG1 MCM10 MCM2 MCM3 MCM4 MCM5 MCM6 MCM7
MELK MYBL1 NUSAP1 P4HA2 PARP2 PCNA PLOD2 PRC1 RFC2 RFC3 RFC4 RPS4Y1 RRM1 RRM2 SKP2
